Gene set: Amitriptyline-160 mg/kg in Water-Rat-Kidney-1d
Species: Rattus norvegicus
Database: Enrichr library DrugMatrix
Set type: genes differentially expressed in rat or human cells and tissues after a compound
Resource: https://ntp.niehs.nih.gov/drugmatrix/

Up-regulated or higher (351):
Me1 Slc3a1 Pah Mrfap1 Tollip Rnf19a Fahd1 Fam20c Cltc Prps1 Cryz Glul Sdcbp Ppp2ca Tgm2 Nit1 Rtl8a Rraga Tprg1l Rad23b Umod Cotl1 Trim28 Kat2b Arl2bp
Dstn Cth Clpx C10h5orf15 Pttg1ip Ndufb11 Minpp1 Plekhb2 Odc1 Pdk2 Eps8 Eef1g Tomm22 Cpq Atp1b3 Atp6ap2 Raly Kctd6 Puf60 Auh Klk1b3 Gdi2 Shisa5 Tmlhe Peli1
Slc22a5 Rhog Cd63 Col4a1 Cnn3 Pyroxd2 Tsc22d3 Eef1b2 Magt1 Smim14 Hao2 Agrn Nudt4 Msh2 Ccn2 Acadm Tpm4 Eci3 Ctbp1 Gstt3 Ivns1abp Rab11b Slc19a1 Cyb561 Cd74
Sdhb Ppp2r1b Stat3 Pck1 Fh Anapc5 Dek Dst Agxt2 Tpst2 Cdc42 Palm2akap2 Sert1 Slc6a18 Clp1 LOC120102456 Smad4 Atad1 Cmpk1 Ctdsp1 Ppm1b Lrpap1 Anp32e Cyp2e1 Snw1
Taldo1 Rpl29 Eif4g2 Slc25a3 Plpbp Adhfe1 Gsr Ezr Apoe Mccc1 Bkgd Cyp4a8 Gadd45a Upb1 Cp Cpt1a LOC690109 Abhd17c Kiaa1191 Gstp1 Comt Prdx1 Psma1 Ndufs7 Immt
Il33 Sumo3 Arid2 Ube2z Hnrnpk Rbm39 Mtch2 Txn1 Ubqln1 Hsbp1 Akr7a3 Abhd14b Etnk1 Slc25a33 Sypl1 Bri3 Ddx6 Tpt1 Atp6v1c1 Dhtkd1 Ube2b Adss2 Sult1c2a Atp5f1c Plau
Ak3 Spsb1 Degs1 Btbd1 Ccdc47 Tmem183a Stard7 Ldhb Uso1 Calm3 Emc3 Atp1b1 Acox1 Maf1 Higd2a Cox18 Pcbp1 Arf4 Ppcs Rapgef5 Ybx3 Ethe1 Dmgdh Gatm Ammecr1l
Wdfy1 Macir Gclm Tcp1 Rps8 Thada Ipmk Vmp1 Uqcrc2 Tram1 Nedd4 Fth1 Gabarap Ephx1 Pnpla2 Rhot1 Rin2 Esd Grn Txnip Bex3 Fam91a1 Ppfia4 Pnp Dio1
Selenop Cd2bp2 Atp6v1a Anpep Cdk11bl1 Map2k1 Hbs1l Pbld1 Hdac6 Dusp7 Smad5 Wdr1 Zfp638 Bzw1 Rnf5 Swi5 RT1-Da Snx5 Slc38a2 Aadat Pkig Atp5f1a Lrp2 Mgat3 Ak4
Fhl1 Aldh6a1 Pecr Slc22a2 Srsf5 Tceal9 C1qbp Rbpms2 Slco1a1 Fkbp5 UGT1A6 Lypla2 Cdo1 Psat1 Pdia3 Coprs Aspg Ppp1cb Slc7a12 Akr1a1 Cisd1 Stmp1 Slc27a2 Acta2 Ranbp1
Rbm8a Usp5 Fbp1 Dusp3 Slco1a8 Clta Sdhd Herpud1 Hmgn1 Hnmt Zc3h7b Bckdk Kank1 Slc38a3 Sec11a Dpp4 Cycs Micos10 Slc7a7 Tmbim6 Btf3 Tsc22d1 Chpt1 Epcam Acss2
Canx Tmem252 Maml2 Rida Fmo3 Dynll1 Cux1-ps1 Sptbn1 Hibadh Calml4 C17h6orf62-ps1 Atp5pb Galm Fbxo9 Slc25a10 Gc Ces1c Adh1c Pgrmc1 Rere Adam15 Rab6a Egf Fmo1 Cndp1
Ggh Ccni Ndrg1 Snx3 Ciapin1 Ppp1cc Dab2ip Gclc Coa5 Zfp354a Rab29 Echs1 Ndfip1 Napa Apcs Hnrnpa1 Sf3b2 Folr1 Mbtps1 Pgk1 Nat8f3 Ei24 Mfn2 Spp1 Ppp2cb
Idh3g Psmd6 Tnfrsf12a Ldhd RGD1561181 Sec31a Mrps31 Wsb2 Elovl1 Lactb2 Nherf1 Ndufa3 Ptpn11 Tsen34 Pgam1 Tns1 Serp1 Mtmr6 Zc3h15-ps3 Rnps1 Ppp1r1b Unc5a Sod1 Furin Cox5a
Lamp1

Down-regulated or lower (249):
Golga7, Cltrn, Rps17, Cdk1, Alas2, Rpl12, Nlgn2, Hspa5, Washc3, Rbp1, Dcxr, Dctpp1, Ankrd10, Arhgef18, Sostdc1, Rps11, G3bp2, Ibsp, Ddc, Gal, Spp2, Sars1, Hspe1, Marcks, S100a4,
Use1, Baz1b, Abcc4, Vegfa, Acadvl, Dpp7, Hprt1, Rbis, Sar1b, Diaph1, Mrpl18, Rnh1, Churc1, Inhbe, Rps15, Timm10, Rrp7a, Nme2, Pccb, Acsl4, Park7, Mrpl16, Ndufb8, Banf1, Khdc4,
Med1, Uqcc2, Lamtor2, Nsmaf, Uqcrh, Psmc2, Macrod1, Mrps5, Khk, C5h1orf210, Lage3, Anxa1, Cdipt, Gpx8, Pop5, Mrps23, Rpl39, Bend5, Rreb1, Mgll, Tnc, Chchd3, Rps6, Atp6v0e2, Btbd10,
Papss1, Pfdn1, Psph, Fxyd2, Cox14, Psmb7, Capn15, Maf, Laptm4b, Uap1l1, Fahd2a, Tmem223, Ldhal1, Mogs, Atp5po, Cxcl12, Echdc2, Gpx3, Irf2bpl, Fn3k, Prodh2, LOC103690178, Acaa2, Tmed2, Ren,
RGD1565157, Adora3, Ndufb10, Cryzl1, Eef2, Hspa8, Scn4a, Guk1, Grpel1, Fuom, Rpsa, Mrps33, Acadl, Rpl10a, Nfe2l2, Rpl35a, Ints13, Nrep, Dus1l, Reck, Urod, Dis3l, Sfpq, Ppp1r1a, Flna,
Rhoc, Tbca, Sod2, Fmc1, Hexa, Cstb, Ctsh, Ccdc126, Kdm5b, Tubb4b, Krt7, Yipf1, Ube2j2, RGD1563521, Scoc, Tagln2, Tfam, Kmo, Marchf6, Pfdn5, Psma5, Man2c1, Vps51, Tgoln2, Defb1,
Psme1, Tagln, Cops9, Kifc1, Emc10, Tff3, Rpl32, Mxd4, Dnpep, Ltap1, Retsat, Hadhb, Bola1, Babam2, Kcna2, Selenow, Dnajc15, Tmed7, Mat2b, Tmem256, Abcb6, Aifm1, Rps10, Tmpo, Slc4a4,
Mgp, Clk4, Fgf9, Ndufa10l1, Hmga2, Pfdn2, Map4k3, Gsta2, Hddc2, Stt3b, Dapk1, Mmp2, Commd9, Atp5mc1, Gpr21, Isca1, Cmbl, Samm50, Cops4, Cxxc5, Nfib, Pts, Bsg, Rps19, Ppp4r3a,
Tacr1, Stn1, Acy1, Sephs1, Psmb3, Rpl10, Zfp36l1, Zdhhc16, Hand1, Rfx7, Psmd2, Vps25, Timm13, Ndufv2, Nptxr, Mpc1, Atp5mf, Naxe, Akr1b1, Tpm2, Pdcd6ip, Prkra, Rnaset2, Tmem50a, Map3k12,
Rps20, Msrb1, Mtarc2, Psma4, Cope, Acat1, Acly, Glod5, Atp2b1, Enpep, Ndufa5, Ahdc1, Nedd8, Hrg, Slc22a1, Mrps25, Ctsf, Pi4ka, Tmem14c, Popdc2, Pxmp4, Mrpl32, Alcam, Pth
